Silenced gene: TDP2
Species: Homo sapiens
Database: CM4AI KOLF21J CRISPRi Gene Perturbation Atlas, Harmonizome

Up-regulated genes (293):
SLC7A4, SPRY3, C21orf58, CARNS1, GOLGA8T, DGAT2, ISLR2, PIWIL3, GAD2, PRR20G, S100A1, TEKTIP1, CLEC12A, PDCD6IP, PI15, LATS2, KLHL6, SNRPD2, PCDHA6, RAD54L, C22orf42, CRYBB2, P2RY13, RPA4, AGR2,
EGF, FGFBP1, ADORA3, CLEC18C, TTC36, TM4SF20, NEK7, DOK7, BGN, FGF13, PCDH8, CWC22, ADAMTS9, ODAPH, ITPKA, CIMAP1D, P2RY11, HHIPL2, NHLH1, ENTPD3, TMPRSS6, TBC1D28, IRX5, IL2RB, UTS2B,
GBX2, MROH5, OR2A12, LAMC2, RAP1GAP, CHST5, CATSPERT, ACSM1, MS4A13, RUMY2, SRSF3, OSGIN1, BAX, PRSS50, NXPE2, OAZ3, MUC17, LHX5, NUDT1, IL1R2, GPX5, PXDC1, SLC31A2, CYSRT1, PODXL,
CST4, NUTM1, C9, CNTFR, HTR3E, CRNKL1, OR2B6, TBC1D3L, SP6, COPZ2, TPTE, CHIT1, KCTD4, CYSTM1, MOS, LRRTM2, FOXA2, TMEM176B, CYC1, NOS1AP, POP4, C22orf15, SMCO3, HSH2D, WFDC6,
EPHX3, PLA2G5, CFI, C2orf66, SMIM41, NAPA, KHDRBS3, SLX4IP, RNF227, GBP4, ENPEP, SLC16A8, IL31RA, MID1IP1, MCHR1, CLEC4D, ASCL3, EPHA10, JHY, CHRFAM7A, NRROS, EDN3, ITGA10, MAGIX, TAS2R30,
RYR3, CORIN, ALDH1A2, IL6, NYX, NGDN, PLSCR4, BTN1A1, MICU2, SVOP, TCAP, DOK2, GJA5, PCDHGA11, SLC36A3, CX3CR1, CPS1, EDN2, SLC52A1, LMOD2, PPIB, STIM1, CD28, CSAG3, TUBB1,
TGM1, PKMYT1, PSMA4, SMIM35, GRAP2, GPR62, AFM, PID1, PVRIG, PGAM2, LRRC46, TREML1, C19orf38, BLZF1, MRPL38, SLC2A7, BHLHA9, CDC42SE1, SERPIND1, TDRD10, MFAP5, FATE1, SMAGP, VWA3A, HCRT,
ERI3, SQSTM1, IQANK1, SLC12A3, CC2D2B, MYH7B, PAX3, LVRN, TMEM52B, DKKL1, MYCT1, PRKAR2A, AQP2, LPAR2, ANKRD30A, ATF7IP2, GIMAP5, SASH1, DNAJB5, DGCR6, ZFP57, CD48, ADAM18, DHCR7, LURAP1L,
GNRH1, GNA15, LYVE1, GPAT3, BNIP5, SPMIP10, EIF2S3B, SERPINC1, CD101, EFHB, ZMYND12, POLR1F, C20orf204, CXCR4, S100A2, EEF1A1, TDRD9, CAPN14, LEF1, KCNRG, ASB15, PSMB9, LGI1, ABCC11, FOXC2,
AIPL1, OLFML2B, DNMT3L, CEBPE, CYTH1, SMIM11, SEL1L2, ZNF383, LMX1B, RP1, SPATS1, LMX1A, HIP1, MAN1C1, CHRM1, APBB1IP, UNC93A, OTUB1, IRX4, PODN, PCDHAC2, NIBAN3, CD27, FOXE3, EPCIP,
PDGFRA, KIRREL2, CIMIP6, RHEX, KRTAP10-6, EPHX2, NOTCH4, CTSO, CBLN2, PLCZ1, ZNF593OS, PCDHA3, PTGER3, CPED1, CCDC170, ATP13A5, TEX35, IL17REL, PCDHA11, CLEC4A, WFDC11, ZNF750, THEMIS, PRSS22, SERTM2,
ART4, ACR, ETV2, RSPH1, VNN2, NPIPA9, BCL2A1, GLP2R, PDE4A, MRGPRE, GOT1, CCDC38, TRIM55, SPDYE2B, A1CF, ACY3, SPX, SCGN
